Organism: Homo sapiens
Source: Enrichr library LINCS L1000 Chem Pert Consensus Sigs
Set type: genes differentially expressed after treatment with a drug or compound
Resource: https://maayanlab.cloud/sigcom-lincs/#/Download

Up-regulated or higher (246):
ABCA1 ABCG1 ACKR1 ACP5 ACP6 ACTA1 ACTA2 ACTG2 ADAMTS5 ADARB1 ADIPOQ AKR1C2 ALDH1A3 ALDH3A2 ALOX5AP ANGPT1 ANPEP ANXA3 APOD AQP3 ARHGEF12 ATF3 ATP2A2 BCAT1 BST2
CALML3 CASP7 CAVIN1 CCL19 CD59 CD82 CD84 CDA CFD CHD7 CHIC2 CHRDL1 CKM CLIC5 CNOT7 COCH CP CPA3 CRABP2 CRK CRYAB CSRP2 CST7 CSTA CTBP1
CTSK CXCL10 CXCL13 CYP4B1 DDX60 DEFB1 DENND1B DNAJC12 DOCK4 DSG3 EFHD1 EIF4G1 ELN EPB41L4B EXPH5 FABP4 FABP5 FABP7 FAM107A FGFBP1 FHL1 FMO2 FN1 FST FXYD1
GABRP GAS1 GNA15 GNAS GNG11 GPATCH8 GPNMB GPX3 GSTT1 GUCY1A1 GZMB HACD1 HERC5 HNMT HOMER3 HPCAL1 HSPB8 IDO1 IFI16 IFI44 IFI44L IFIT2 IFIT3 IFITM1 IFITM3
IFRD2 IKZF1 IL1RAP IL1RN IL7R IVL JAG1 KLF11 KLK10 KLK11 KRT14 KRT15 KRT16 KRT17 KRT19 KRT23 KRT5 KRT6A KRT6B KYNU LAMP3 LAP3 LCN2 LITAF LPAR6
LPL LTF LY6D LY6E LYPD3 LYPLA1 LYRM1 MAFB MAGEA3 MAGEA6 MAPKAPK3 MB MBP MCOLN1 MET MGLL MICALL1 MITF MMP10 MMP19 MREG MRPL15 MSRB2 MX2 MYLK
NEBL NES NFATC3 NGRN NME6 NPR3 NR2F1 NXN OAS1 PAICS PARD3 PAX6 PCOLCE2 PDGFC PDLIM3 PERP PFN2 PHF10 PHLDA1 PITX1 PKP1 PLAC8 PLCXD1 PLIN1 PMM2
POLR2I PPL PPP1R3C PRSS21 PTER PTGES PTPN13 RAB23 RASIP1 RBMS1 RBP4 RDX RIN2 RIPK4 RND3 RTN2 S100A2 S100A7 S100A8 S100A9 SCEL SDC2 SELENOP SEMA3C SERPINB2
SERPINB5 SIX2 SLA SLC16A6 SLCO4A1 SLPI SMAD1 SOWAHC SPOCK2 SPRR1A SPRR1B SPRR3 SQOR SRC STK26 STUB1 SVIL SYNC SYNM TACSTD2 TCEA1 TGFBR3 TGM1 TIMP3 TM4SF1
TNC TNNC1 TNS3 TPM4 TRIM29 TRIP10 TRIP6 TRPS1 TSPAN4 UAP1 URI1 VPS28 VPS72 VTCN1 XAF1 YME1L1 ZBED2 ZNF185 ZNF232 ZNF512B ZNF706

Down-regulated or lower (248):
ZNF721 SPON1 PDE10A PON2 SCG2 RTCA NEFM HSPH1 HSPA6 MYH10 FOS TIMM9 LRP4 KCNF1 ALCAM KRT20 CPT1A PCCA COMP POLG2 CYP1B1 MSLN ID3 RUFY3 LXN
COL10A1 GOLT1B ALDH1A1 CACNA2D3 RTN1 COL5A2 PIN1 EDN3 REG1A SYBU PCDH9 MAP2K6 PARM1 CLPX BMP4 TXNL1 GALNT10 AKAP12 MAGED2 GREM1 REG3A RNF128 CRYM TCP1 GULP1
SRGN RNASE2 HGD AOC1 MBOAT7 MPO OLFM4 TFF1 NR5A2 SULT1C2 PMP2 PTCH1 TESC CYP4F2 GRB14 WFDC2 MUC2 TM9SF3 CASP2 USP3 PSAT1 FBXO5 PDZK1 FGFR2 TFF3
EGR2 STMN2 SULT1B1 CALML4 TAC1 INTS13 HMOX1 DEFA5 PCSK1 SREK1 ANO3 TRIM36 PLA2G2A ARPP19 CKS2 CDH2 SLC3A1 PENK ANKRD40CL SI PRR15L ENPP2 MKI67 NTS RHOB
AGR2 CHAC1 SLC26A3 IGBP1 EDEM1 TP53I3 PTPRE ETNK1 STAG3 GREB1 NR4A2 UGT2B15 ARID4B CLCA1 NRN1 PIR SPINK1 MMP12 EAF2 FAM111A MBNL1 SFRP4 OGA HMGB3 RALGPS1
ELOVL5 NPTX2 PTPRN2 NCAM1 NID2 BCAS1 PEG3 FKBP4 LONP2 CAPN2 CDH17 IGFBP5 ACAA1 WIPF2 RPS4Y1 HEPH LLGL2 TUBB2A DDX42 TNIK CTNNA2 SLC12A2 PDK4 NPY1R GPA33
JMJD6 TMED3 CA2 HSPA12A RASSF2 LRRC49 FABP6 PLXNA2 NUP58 STAR PCK1 RAP2A VDR CCDC47 FGL2 HMGCS2 SEC11A NR4A1 NRGN CHP1 ASS1 PLSCR4 UCHL1 MTMR11 LASP1
RGS4 MYO6 EGR3 HAPLN1 AHNAK ALDOB CTSE SLC4A4 SNAP25 PAN2 P4HB FABP1 VCL UGT2A3 CLEC11A LAMP5 DGLUCY GPX1 CDC50A YTHDF2 BEX1 TKT SLC30A1 DIRAS3 PAK1
GSTA1 CPOX GAD1 MICAL1 GJA1 PTPRD SHC1 MYO1A EZR ABCC4 DTX4 DLK1 TM4SF4 EIF5A PDGFD CDH1 PCSK5 CALCA SYT1 MYCN HILPDA RUFY2 ABAT SERPINA1 USH1C
UBE2S SGK1 SCG5 LGALS4 LMO2 CLDND1 JAM3 COL11A1 EPS8 ADAP1 ZDHHC11 CLIC4 TSPAN8 WDR7 AKR7A3 LETMD1 MED1 ANXA13 E2F2 VAMP1 MYOF GRIA2 UBE2A

Gene list: PSH-025
